Gene list: MGS1373 Murine male age12wk tib anterior post glycerol injection day7 v day3 GSE45577
Species: Mus musculus
Database: Enrichr library SysMyo Muscle Gene Sets
Study: GSE45577
Set type: genes differentially expressed in disease samples or models against controls
Resource: http://sys-myo.rhcloud.com/

Up-regulated or higher (84):
- Mfap2 (microfibrillar-associated protein 2)
- Igf2 (insulin-like growth factor 2)
- Cldn2 (claudin 2)
- 2810433D01Rik (RIKEN cDNA 2810433D01 gene)
- Chga (chromogranin A)
- C1s1 (complement component 1, s subcomponent 1)
- Fgf13 (fibroblast growth factor 13)
- Cisd3 (CDGSH iron sulfur domain 3)
- Cabcoco1 (ciliary associated calcium binding coiled-coil 1)
- H19 (H19, imprinted maternally expressed transcript)
- Zfr2 (zinc finger RNA binding protein 2)
- D630033O11Rik (RIKEN cDNA D630033O11 gene)
- Mef2c (myocyte enhancer factor 2C)
- Tspan12 (tetraspanin 12)
- B3galt2 (UDP-Gal:betaGlcNAc beta 1,3-galactosyltransferase, polypeptide 2)
- Maged2 (MAGE family member D2)
- Peg3 (paternally expressed 3)
- Tceal1 (transcription elongation factor A (SII)-like 1)
- Tefm (transcription elongation factor, mitochondrial)
- 9030619P08Rik (RIKEN cDNA 9030619P08 gene)
- Prr32 (proline rich 32)
- Pde7a (phosphodiesterase 7A)
- Atp1b2 (ATPase, Na+/K+ transporting, beta 2 polypeptide)
- 4930429F24Rik (RIKEN cDNA 4930429F24 gene)
- Gprc5c (G protein-coupled receptor, family C, group 5, member C)
- Myh8 (myosin, heavy polypeptide 8, skeletal muscle, perinatal)
- Chodl (chondrolectin)
- Cdcp1 (CUB domain containing protein 1)
- Ablim3 (actin binding LIM protein family, member 3)
- Thrsp (thyroid hormone responsive)
- Frem2 (Fras1 related extracellular matrix protein 2)
- Prickle1 (prickle planar cell polarity protein 1)
- Camk2b (calcium/calmodulin-dependent protein kinase II, beta)
- Krt18 (keratin 18)
- Itm2a (integral membrane protein 2A)
- Pcbd1 (pterin 4 alpha carbinolamine dehydratase/dimerization cofactor of hepatocyte nuclear factor 1 alpha (TCF1) 1)
- Gpc3 (glypican 3)
- Stbd1 (starch binding domain 1)
- Chrnb1 (cholinergic receptor nicotinic beta 1 subunit)
- Fbxo9 (F-box protein 9)
- Camta1 (calmodulin binding transcription activator 1)
- Gm17396 (predicted gene, 17396)
- Uqcrc1 (ubiquinol-cytochrome c reductase core protein 1)
- Cdh13 (cadherin 13)
- Zdbf2 (zinc finger, DBF-type containing 2)
- 2900079G21Rik (RIKEN cDNA 2900079G21 gene)
- Eln (elastin)
- Enho (energy homeostasis associated)
- Ctsf (cathepsin F)
- Acsl6 (acyl-CoA synthetase long-chain family member 6)
- Fech (ferrochelatase)
- Fhit (fragile histidine triad gene)
- Syn2 (synapsin II)
- Serinc4 (serine incorporator 4)
- Dnai1 (dynein axonemal intermediate chain 1)
- Tspan3 (tetraspanin 3)
- Gamt (guanidinoacetate methyltransferase)
- Sccpdh (saccharopine dehydrogenase (putative))
- Stim1 (stromal interaction molecule 1)
- A930003A15Rik (RIKEN cDNA A930003A15 gene)
- Atp1b4 (ATPase Na+/K+ transporting, beta 4 polypeptide)
- Trim7 (tripartite motif-containing 7)
- Btnl9 (butyrophilin-like 9)
- Rab15 (RAB15, member RAS oncogene family)
- Map1lc3a (microtubule-associated protein 1 light chain 3 alpha)
- Ppp1r9a (protein phosphatase 1, regulatory subunit 9A)
- Pnck (pregnancy upregulated non-ubiquitously expressed CaM kinase)
- Slc13a4 (solute carrier family 13 (sodium/sulfate symporters), member 4)
- Aamdc (adipogenesis associated Mth938 domain containing)
- Fzd10os (frizzled class receptor 10, opposite strand)
- Ttc9 (tetratricopeptide repeat domain 9)
- Afap1l1 (actin filament associated protein 1-like 1)
- Fbln7 (fibulin 7)
- Dlk1 (delta like non-canonical Notch ligand 1)
- Fgfrl1 (fibroblast growth factor receptor-like 1)
- Ndufaf1 (NADH:ubiquinone oxidoreductase complex assembly factor 1)
- Armcx4 (armadillo repeat containing, X-linked 4)
- Gabrd (gamma-aminobutyric acid (GABA) A receptor, subunit delta)
- Sacs (sacsin)
- Itih5 (inter-alpha-trypsin inhibitor, heavy chain 5)
- Mettl15 (methyltransferase like 15)
- Tmc7 (transmembrane channel-like gene family 7)
- Klhl24 (kelch-like 24)
- Agtr2 (angiotensin II receptor, type 2)
